# CPC006 HCC515 6H-chaetocin-0.08

Organism: Homo sapiens
Source: Enrichr library LINCS L1000 Chem Pert
Set type: genes differentially expressed after treatment with a drug or compound
Resource: https://clue.io/

Up-regulated or higher (64):
- AAK1 (AP2 associated kinase 1)
- AKR1C3 (aldo-keto reductase family 1 member C3)
- ALG8 (ALG8 alpha-1,3-glucosyltransferase)
- AMZ2 (archaelysin family metallopeptidase 2)
- AOX1 (aldehyde oxidase 1)
- APOC4 (apolipoprotein C4)
- ASB4 (ankyrin repeat and SOCS box containing 4)
- ASGR2 (asialoglycoprotein receptor 2)
- ATF4 (activating transcription factor 4)
- ATP6V0E1 (ATPase H+ transporting V0 subunit e1)
- ATP6V1C1 (ATPase H+ transporting V1 subunit C1)
- AURKA (aurora kinase A)
- B3GALT1 (beta-1,3-galactosyltransferase 1)
- BCL2 (BCL2 apoptosis regulator)
- BCLAF1 (BCL2 associated transcription factor 1)
- BRCA2 (BRCA2 DNA repair associated)
- BSPRY (B-box and SPRY domain containing)
- CAPRIN1 (cell cycle associated protein 1)
- CCHCR1 (coiled-coil alpha-helical rod protein 1)
- CCL5 (C-C motif chemokine ligand 5)
- CD84 (CD84 molecule)
- CDC40 (cell division cycle 40)
- CHRD (chordin)
- CLPP (caseinolytic mitochondrial matrix peptidase proteolytic subunit)
- CRB1 (crumbs cell polarity complex component 1)
- CREB3L1 (cAMP responsive element binding protein 3 like 1)
- DDX10 (DEAD-box helicase 10)
- DICER1 (dicer 1, ribonuclease III)
- DNTTIP2 (deoxynucleotidyltransferase terminal interacting protein 2)
- DTL (denticleless E3 ubiquitin protein ligase adapter)
- EIF4B (eukaryotic translation initiation factor 4B)
- EPS8 (EGFR pathway substrate 8, signaling adaptor)
- FGFR3 (fibroblast growth factor receptor 3)
- GOSR2 (golgi SNAP receptor complex member 2)
- GUF1 (GTP binding elongation factor GUF1)
- HHLA1 (HHLA1 neighbor of OC90)
- HNF4G (hepatocyte nuclear factor 4 gamma)
- HSP90B1 (heat shock protein 90 beta family member 1)
- HSPH1 (heat shock protein family H (Hsp110) member 1)
- IFNA2 (interferon alpha 2)
- IGHM (immunoglobulin heavy constant mu)
- IPO9 (importin 9)
- ITGB3 (integrin subunit beta 3)
- ITGB4 (integrin subunit beta 4)
- KIF18B (kinesin family member 18B)
- MELK (maternal embryonic leucine zipper kinase)
- NPBWR2 (neuropeptides B and W receptor 2)
- NR2F6 (nuclear receptor subfamily 2 group F member 6)
- NREP (neuronal regeneration related protein)
- PDGFRA (platelet derived growth factor receptor alpha)
- PIGH (phosphatidylinositol glycan anchor biosynthesis class H)
- PMP22 (peripheral myelin protein 22)
- PMPCA (peptidase, mitochondrial processing subunit alpha)
- PNLIPRP2 (pancreatic lipase related protein 2 (gene/pseudogene))
- PODNL1 (podocan like 1)
- PTK2B (protein tyrosine kinase 2 beta)
- PTN (pleiotrophin)
- RAC2 (Rac family small GTPase 2)
- RARB (retinoic acid receptor beta)
- ST3GAL6 (ST3 beta-galactoside alpha-2,3-sialyltransferase 6)
- TMEM258 (transmembrane protein 258)
- UTP14A (UTP14A small subunit processome component)
- ZNF586 (zinc finger protein 586)
- ZWINT (ZW10 interacting kinetochore protein)

Down-regulated or lower (37):
- IARS2 (isoleucyl-tRNA synthetase 2, mitochondrial)
- MVB12B (multivesicular body subunit 12B)
- CAV1 (caveolin 1)
- ADH5 (alcohol dehydrogenase 5 (class III), chi polypeptide)
- MYO10 (myosin X)
- TLCD3A (TLC domain containing 3A)
- FERMT2 (FERM domain containing kindlin 2)
- CACNA1I (calcium voltage-gated channel subunit alpha1 I)
- MCOLN1 (mucolipin TRP cation channel 1)
- ADD3 (adducin 3)
- COCH (cochlin)
- HBB (hemoglobin subunit beta)
- FAH (fumarylacetoacetate hydrolase)
- ZNF821 (zinc finger protein 821)
- ASIC2 (acid sensing ion channel subunit 2)
- ARHGAP19 (Rho GTPase activating protein 19)
- NTRK2 (neurotrophic receptor tyrosine kinase 2)
- NUDT2 (nudix hydrolase 2)
- TFAP2A (transcription factor AP-2 alpha)
- GFPT1 (glutamine--fructose-6-phosphate transaminase 1)
- BLMH (bleomycin hydrolase)
- CENPS (centromere protein S)
- ATXN2L (ataxin 2 like)
- CDC42BPA (CDC42 binding protein kinase alpha)
- MYDGF (myeloid derived growth factor)
- ATP5MJ (ATP synthase membrane subunit j)
- KIF15 (kinesin family member 15)
- NALF2 (NALCN channel auxiliary factor 2)
- H2BC8 (H2B clustered histone 8)
- ERC2-IT1 (ERC2 intronic transcript 1)
- LILRA6 (leukocyte immunoglobulin like receptor A6)
- COIL (coilin)
- EYA2 (EYA transcriptional coactivator and phosphatase 2)
- COL4A3 (collagen type IV alpha 3 chain)
- CREBBP (CREB binding lysine acetyltransferase)
- GJD2 (gap junction protein delta 2)
- SEC22B (SEC22 homolog B, vesicle trafficking protein)
